RON and MSP overexpression GSE52567 mcf7:480
Homo sapiens, Enrichr library MCF7 Perturbations from GEO

Study: GSE52567
Set type: genes differentially expressed in MCF7 cells after a perturbation
Resource: http://www.ncbi.nlm.nih.gov/geo/

Up-regulated or higher (253):
ABCB11 ABCG2 ABO ACKR1 ADGRD1 ADGRF2P ADGRL4 AGMO AIF1 AKR1C4 ALPL ANKRD30BP3 APOBEC2 APOC2 APOC3 AQP12B AQP3 AQP4-AS1 AURKC BAMBI BASP1 BEND4 BEX5 BIN2 BIRC8
BPIFA4P BPIFB3 C11orf97 C15orf32 C16orf82 C3AR1 C4BPA C8orf88 CALCR CAMP CARTPT CASP12 CBLN1 CCDC148-AS1 CCDC178 CD1E CD300LD-AS1 CES1 CGA CH25H CLEC4G CNDP1 COL5A3 CREB5 CRX
CSF3 CST9L CTRB1 CTSO CXCL1 CXCR4 CXorf51A CYP17A1 CYP1A1 CYP26A1 CYP2C18 CYTL1 DEFB105B DGKG DIAPH2-AS1 DLGAP1-AS4 DLX6-AS1 DPF3 DUSP26 EGFL6 EGR1 EGR4 ENPP2 F11 FAM245A
FAM24A FAR2 FATE1 FBXL22 FGF8 FGF9 FGL2 FLJ32742 FLJ34521 FLT3LG FMO9P FOS FSHB FZD10 GAFA1 GAGE7 GATA1 GGNBP1 GNG3 GPR15 GSDMA GUCA1C GZMK H3C11 HEATR9
HHLA1 HLA-DOB HNF1A HOXB2 HOXB5 HSD11B1 HSP90AB6P HSPB2 HYCC1 IFI27L2 IFNA2 IFNL3 IGHA1 IL23R INHA INSL5 INSYN1 KIR3DX1 KLHL30-AS1 KLHL32 KRT16P3 KRT34 KRT72 KRTAP5-AS1 KRTAP9-3
KRTAP9-4 LDHB LEMD1 LHFPL2 LILRB3 LIN28B-AS1 LINC00189 LINC00939 LINC00943 LINC01356 LINC01366 LINC02249 LMO3 LMO7DN LOC100130916 LOC100131756 LOC100132014 LOC100132099 LOC100505784 LOC100506122 LOC100652770 LOC151174 LOC284072 LOC286297 LOC780529
LPO LRRC37A11P LRRC9 LRTM1 LXN LY9 MAGEB6 MAL MAOB MEOX1 MESTIT1 MFSD6L MIR7-3HG MMP1 MMP12 MMP21 MMP26 MOG MRAP2 MST1R NCKAP1L NLRC4 NMNAT2 NOX3 NPPA
NR4A3 OLFML1 OR1Q1 OR2C3 OR4D2 OR5P2 OR7A5 OR7D2 P2RY10 P2RY6 PIK3AP1 PLA2G2E PLAG1 POU5F2 PPDPFL PRKCG PRO2214 PRODH2 PRSS57 RAD21L1 RARRES1 RASD1 RGL3 RGS22 RIMS2
RNF43 RPS4Y2 RRAD RXFP2 SCEL SCT SHC4 SLC17A3 SLC17A4 SLC18A2 SLC22A2 SLC44A5 SLC6A3 SLCO1B3 SMOC1 SOD3 SPATA31H1 SPDYE4 STC1 SULT1C4 TARP TAS2R39 TAS2R40 TAS2R60 TAS2R8
TBC1D22A-AS1 TCN2 TEDDM1 TENM1 TFAP2B TGM3 TKTL1 TM4SF1 TMEM130 TMEM132D-AS1 TMPRSS15 TNFRSF17 TNFRSF4 TNFSF12 TRIM43 TRPC5OS TTTY5 UNC13A UNQ6494 UPK1B VSTM2L WFDC11 ZEB1 ZFPM2 ZKSCAN7
ZNF717 ZP4 ZPLD1

Down-regulated or lower (347):
LINC01082, SLC6A12, MAB21L4, LTB, MARK1, CASP16P, CHI3L2, HCG9, AKR1C3, ELOVL2, SLED1, PCDHGB6, HCG27, SERPINA1, LOC101929384, FLJ30064, KCNB1, PDZK1IP1, S100A7, TPRXL, PCDH10, ZNF560, C12orf42, LOC650226, PRG4,
ZNF385D-AS1, ADAM23, GALNT15, PGK2, CCL28, RLN2, RGS1, STON1, TEKT1, HS3ST3A1, C3, FGFBP2, SOX9-AS1, MZB1, NCAM2, ZNF835, SYNPR, WLS, PHACTR3, TBC1D8B, GAB3, C3orf70, ID4, TAS2R46, DIRAS2,
TTPA, RHAG, S100A12, CHST6, KLK8, TRPC6, ALOX5AP, FAM110B, IGFALS, GSTA1, CDC42EP3, TGM2, CYP4X1, SPANXD, F2R, JAKMIP2, PDLIM3, MTURN, SORCS3-AS1, LIMCH1, RASGRP3, TPSAB1, PITPNM3, STX1B, RPA4,
GBP1, TNFRSF19, PRSS50, RASL11A, LALBA, ST8SIA1, CDH26, CST6, SPANXA1, TIMD4, LGI2, KLK12, SEMA5A, ABCC13, GUCY1A2, CAPS2, TLR2, FYB2, AKAP5, SELENOP, FZD8, MID1, AGXT, FNDC7, PSG9,
FUT3, TUBB2B, ZNF804A, OLFM3, BRINP3, LINC00662, STEAP2, NEXMIF, ABCA4, HSD17B3, CTSZ, STOX2, COL12A1, FAM149A, RNF144A, CNGA1, ATOH8, TIPE3, TMEM266, SEMA3D, CPS1, ST8SIA6-AS1, CCL2, TNS4, PAH,
LOC100506388, STRA6, A2M, AMOT, GJB2, S100A9, RUNDC3B, PPP1R14C, GLT8D2, RCN1, TGFB2, CAV3, ITGA6, LINC00623, CCNA1, EDA, FLJ40712, ODAM, GBP3, GPR161, RAB39A, FGF12, LOC284561, KLK11, STEAP4,
FAM167A, AGR3, LOC100505592, KCNS3, TSKS, COLEC12, LAMP3, ZNF177, HOXD8, ASAP1-IT1, LYLDT1, SYCP2, LINC01341, CAPS, FLJ45248, CNTN5, LAMB1, GPC6, PLEK, TMEM156, OLFML3, AKR1C1, FXYD1, BMF, ASIC5,
LOC100130193, PDE8B, ZFP2, HCK, ANKRD1, CEACAM5, PCDHB5, ELOVL2-AS1, KCNV1, CPM, RHBDL3, MARCKS, RCAN3, QPCTL, HLA-DRA, PCDH17, IL32, BAIAP2L2, ADD3, DSPP, IL20RA, SLC6A11, UBE2Q2P16, TTTY7, NUPR1,
RBM11, CD74, AMZ1, LOC100507431, DCLK1, NCF2, SCIN, ZBTB12, THRB, LDLRAD4, GLI1, TCEAL9, BRINP3-DT, SULF1, AGT, ARHGAP24, LCN2, KLF7, CCDC110, GJB5, SLFN5, LTF, NECTIN3, DSCR8, ZNF702P,
ENTPD8, LOC100240734, FHOD3, S100A7A, BIRC3, APOBEC1, HPGD, ULBP1, SMIM10L2A, KIT, ANOS1, JSRP1, PLEKHS1, SLC16A9, CYRIA, SLITRK4, CPZ, ATM, NKAIN1, CASQ2, EPB41L4A, GASK1A, ZNF432, NR2F2-AS1, KCNMB4,
PCDHB15, LOC100294362, SLC52A3, FSCN1, SNED1, PGM2L1, CEACAM6, ZNF827, STS, SAA1, TMEM229A, WNT5A, DNALI1, NOD2, VIT, ZFP30, PRDM5, SLC38A11, ITM2A, ZNF404, CNIH3, COXFA4L3, BEND5, KRABD1, IGFBP7,
LRG1, FSTL5, LINC01186, CRTAM, KRT2, CPXM2, SALL1, TMSB15A, PRSS1, SORCS2, NREP, UGT2B15, SPMIP4, EPHA7, TCF7L1, CXXC4, RNF180, PWWP3B, TNN, OTULINL, ADAM2, PLD1, HS3ST1, TSHZ3, SRARP,
LOC100133616, MICAL2, TBX15, ZNF382, ZNF536, SLC26A8, BST2, SLC6A14, MGC15885, KCNQ1, SLITRK6, ADAM20, LIN28A, CFB, ZNF469, CXADR, SLC9C1, MSMB, GJA1, TSPAN5, KCNK2, S100G, LOC727820, CNTNAP2, DOCK10,
POU2AF1, LRRC4C, LOC541467, DMRT2, FREM1, RBP7, ASCL1, CXCL14, LY6D, RBM20, S100A8, MIA, LRFN5, DNER, LUM, UGT2B17, UCHL1, FLACC1, PCDH9, CCDC85A, CSMD3, CFL2
